Organism: Homo sapiens
Source: Harmonizome dataset LINCS L1000 CMAP Chemical Perturbation Consensus Signatures
Set type: small molecule perturbation
Association: gene-small molecule associations by differential expression of gene following small molecule perturbation
Measurement: gene expression by L1000 assay

Increased expression (234):
EPHA2, IFNA10, S100A11, LARP1, GNAS, RASGRP3, GDF15, SCRN1, FAM120A, KCNAB2, MACROH2A1, HMGB1, SLC7A1, RRP1B, S100A10, SRM, IKZF3, AKR1B1, MMP27, SPTBN5, PARD3, WDR74, BCL11A, MCM3, KCNA3,
HK1, PRMT5, MDH2, RGSL1, HIGD2A, IL2RB, SYN3, RPN2, SLC35F2, RAB3B, CSF3R, CD33, GPR4, NOL9, CDK2AP1, TRPM2, IFNA4, KANK1, CUL4A, FARP1, DYSF, ASMTL, DPAGT1, UBR4, ANXA2,
DOCK9, TADA2A, PUM3, CELF1, REXO2, JCAD, TCP10L, ATF7IP, NME1, ARHGAP1, FAU, OSBPL10, AP3B2, SSRP1, AEN, PIK3CD, PKD1P1, RGS5, CST2, PYCR1, ARHGEF12, PLXDC1, CAPN1, ZC3H4, FZD4,
INCENP, FOCAD, GMPR2, PNOC, PACC1, SNRPF, PPME1, RASGRP1, UBAP2, PYCARD, ACSL6, LAG3, MNDA, ATIC, CDC16, KLHL21, ENO1, ATG10, AHNAK, CHST15, TCERG1, CTDSPL, LAMC1, GSPT1, CCT2,
MEN1, KRT6A, ARAP1, ZC3HAV1, LRRC59, MYO10, PPM1F, RHBDF2, TMEM212, GALNT14, LDHB, GRM8, SHFL, NFATC1, SPTLC3, EVC, FLT1, RBCK1, FAM168A, TARS1, H2AX, GPR75, FBXL7, RPAP1, NSMAF,
ZMYND8, SH3BP4, PROSER1, ANXA2P2, RNPEP, CD207, RALB, MYOF, CD244, SMG5, ADAM19, REC8, TESMIN, CYFIP1, CREB3L1, RSU1, IRAK3, IFFO1, GGA3, CSNK2A1, SLC45A2, ALDOA, RRAGA, SCARF1, ASIC1,
CAMSAP1, GNPAT, PSMB4, CERS2, ZBTB44, TFDP1, BIN2, TUBB6, IARS1, TRIP12, TCEA1, KCND1, SIRAL2, IFNA7, PKP4, STK24, SNTB1, CX3CR1, RGR, DBN1, ZNF783, HMBS, NIPAL3, MYO3A, ABCB6,
PSME3, EPB41, FLI1, ADGRF5, EIF6, HTR2C, CNGB3, RIC8A, CDIP1, CD37, IFNA21, TRPM1, UBE2Q1, PARP4, TCF20, TARDBP, SIK3, PGD, CDKN1A, GNG5, HLA-DRB1, KCND3, HBS1L, SRRM1, PABPC1,
NID1, UCP1, PSMF1, OR7C1, ZNF257, FOXE3, CSNK2B, GATA2, EIF3H, SUPT20H, MTHFD1, TNRC6B, PTBP1, CTNND1, TBC1D29P, IFIT2, SPTA1, GRSF1, PUS7, TAF10, SKAP1, CSNK1A1, KCNB1, HDGF, RHOA,
NPM1, RPL38, CER1, SPG21, CCDC198, IMMT, ST3GAL6, PGF, DUS1L

Decreased expression (183):
IRAK4, TMT1A, CIRBP, CX3CL1, RPL23A, BEGAIN, RPS15A, SFT2D2, SPC25, LZTFL1, CRTC1, PTPN21, RPS18, DERL2, B9D2, ACADS, PRKAG1, PRMT7, PCDHA9, IFT20, SNX2, FAM149B1, ZNF785, IL6, AAGAB,
KLHL36, IGFLR1, CENPI, PAPSS2, KLHL7, KLHL27, RPS15, TBC1D15, NCAPG, DPY19L1P1, SLC10A3, SDHAF1, EMC6, HCCS, FKBP14, FPGS, GPR173, GPD1, ARHGEF3, RAB33A, AMH, GCC2, FZD8, SOD2, PLXNA3,
SDF2, HFE, CLIC2, TNKS2, ZIC1, CCL13, MIS12, NCALD, SULT1A1, C17orf75, DLL3, ZNF212, IGF2BP3, EXOSC9, PMCH, PRPS1, ENPP2, CARHSP1, PRDM13, TRMT2B, FZR1, GDPD2, PTPN2, FBP1, BTD,
SNAPC1, CFH, CXCL13, LMBRD1, SEC22A, MRTFB, ACKR3, NDRG2, SYK, NDFIP1, PACS2, PCDHA5, ACSF2, TOR3A, LYRM9, ASIP, RPLP0, SLC7A2, HUS1, C1GALT1C1, SLC17A5, CLEC10A, B4GALT4, ICAM1, MBTPS1,
PPP1R2, ZW10, MYNN, ECE2, SLC19A2, SEC24C, FEZ2, SREK1IP1, TMEM267, RPLP1, ZNF839, SYT5, TMEM187, PCDHB11, CIDEC, ETAA1, ATP9A, GMFB, BCL6, ZNF200, YEATS4, STX2, TNFAIP1, CREBL2, FBXL15,
PPP2R5A, MED7, TRAPPC3, MRPL52, SIVA1, HADHA, RNASE1, TREML2, PODXL2, VEZF1, B4GAT1, ECEL1, CCDC181, SPCS3, ACTR6, FOLR2, FRG1, TOM1L1, ZKSCAN4, TAF1A, ABHD10, KLHDC4, TMEM106C, VCPKMT, NOS2,
TTC23, RALGDS, COX4I1, CCT6B, ETV1, SLC25A21, MXD4, LY96, PRKAA1, MTERF3, DPT, MPDZ, RAB11FIP1, SLC33A1, PCOLCE2, CRIP2, ACTR10, UNC50, CLPS, ARHGAP4, RNF7, SLIT2, SAYSD1, EN2, MCUR1,
ZCCHC10, BEX1, FGF18, MRS2, ADAM12, RTN1, PLA2G2A, EZH2

Set: BRD-K04741797
